# BRD-K73210450

Organism: Homo sapiens
Source: Harmonizome dataset LINCS L1000 CMAP Chemical Perturbation Consensus Signatures
Set type: small molecule perturbation
Association: gene-small molecule associations by differential expression of gene following small molecule perturbation
Measurement: gene expression by L1000 assay

Increased expression (204):
GAA, UGP2, HADHA, COASY, DECR1, NRG2, LDHA, PAM, CAND1, SRI, EFNB3, ATMIN, SACS, PCSK6, MYCBP, EBNA1BP2, FABP4, OXCT1, PON2, ACSL1, CBFB, TUBG1, ZMAT3, SIGMAR1, LRP4,
SEZ6L2, SLC6A2, SOX10, SMARCC1, FGL1, INHBB, EXOSC7, MOB1A, WWTR1, ADAM9, PDCD6, PPP1CB, SERPINA3, ACOT13, FABP5, G6PC3, RAP1GAP, FZD6, ABCD3, LIMS1, SEPTIN10, PYGL, SEC23A, METAP1, SRPX,
SIRPA, HS2ST1, LEF1, BCAP29, CYB5B, GABRP, ITPR2, TXNL4A, COQ3, ROPN1B, TMEM50A, PDIA5, UBE2E3, NDUFAF3, KRT23, GAMT, FGA, BCAR3, C1GALT1C1, POSTN, FGB, DOCK1, HIGD1A, TYMS, LALBA,
EMC8, RGS20, RMDN1, CARD14, FKBP5, APOBEC3C, LOXL1, ELAVL1, ALDH5A1, MBD1, FBN1, ELOVL2, PEX7, DST, NDUFAF1, APOO, TM9SF2, TPGS2, SCCPDH, SEMA4G, PBK, CRABP2, NTM, GLT8D2, NOLC1,
TUSC3, RNF141, VGLL1, UQCRC2, MMP11, NTSR1, GRP, JAM2, RGS10, NRTN, SLC67A1, SLC30A9, RXYLT1, SLC25A20, FGF5, TBX1, INPP1, GDE1, PDLIM2, EGR2, MRPS28, SLC35D2, MBD2, TWSG1, UBE2N,
PRELID3B, MEAK7, PGAP6, RBM3, TRIM22, SOHLH2, HPS5, EHBP1, NDUFV2, ADARB2, CAMK2N1, BTG2, TIMM23, CAV2, ARHGEF9, NUP93, ELP3, PSMA2, CBR4, CPB1, CAT, TMC7, MTREX, DPY19L1, S100A4,
CD59, SCARB1, SERPINA5, ARFIP1, DPF3, FZD3, DGUOK, PARP4, ACAA2, DZIP1, DUOX1, CETN3, ART3, CAV1, PHKG1, YES1, MAP2K6, GFRA2, RIDA, PDE9A, ASAP1, WIF1, STON1, ALG5, TWF2,
PYGM, P3H4, YWHAZ, PSCA, SSR3, PAMR1, ZFYVE21, VAMP7, WNT6, TEX13B, KIF26B, ZKSCAN1, MCCC2, PLIN1, ZC2HC1A, AKIP1, STK24, CCT6B, BTBD1, TMEM230, DUSP14, MDH1, GDF5, RPL26L1, LARP7,
SCNN1B, H1-1, USP14, ASPHD1

Decreased expression (227):
ANKRD49, PTPN1, BDH1, ZNF672, LAX1, TAS2R16, GVINP1, NMBR, TNFSF13, C2CD2L, PMFBP1, RNF122, KDM5B, SFI1, SQSTM1, IFNA16, AAR2, EPS15L1, ZNF34, NPVF, FBXO7, NUDT7, PANX1, ZNF571, ECSIT,
FCHSD2, JUP, JUND, XBP1, OR10H3, LRRC31, RNF220, DDX27, CEACAM21, KAT5, MTCH1, RESF1, SLC25A38, ERCC4, CEBPB, SLCO3A1, MORF4L2, VPS37C, TTC4, PPP1R11, LGALS8, SLC7A9, ACE2, FOXN2, RNASE2,
TXNRD1, TRAF2, KAT7, PDZK1IP1, FBXO46, LDAF1, RRP8, ZNF695, ZIC3, DCTN5, ZNF263, CCDC93, PIAS4, ITCH, EPB41L5, TSC22D3, NFRKB, CBX7, CIITA, ARMCX5, PHF1, RYBP, ZNF257, OTUB1, SPTLC2,
ARHGAP25, VAMP1, ITGB1BP2, FCN1, CTAGE1, OR2W1, S100A12, RPL22, PRODH, ETS2, MPO, IFNA21, ZNF202, CEP135, CHD1L, STX3, CEP104, SMG1, CHST8, KPNA1, CXXC1, PPBPP2, RAD9A, ZNF506, ZNF302,
ZNF345, LILRB2, ABI3BP, LPAR4, TMF1, POPDC2, POLR3C, FKBP15, RBM4B, ZNF408, VPS11, CTSG, CSF2RB, PRG3, ZNF767P, CXCL5, MICU1, MS4A2, EGLN2, OR2B2, PRKAB2, ZNF507, RNASE3, IL3RA, HAUS5,
FAM110B, SYF2, TSHB, ECHDC2, CCDC9, PROZ, FRAT2, KLF8, LRRC47, SEC31B, ZBTB40, NOP53, CEBPG, TSPAN15, RBM41, ZNF175, STARD3, DRICH1, SNAP91, IRF1, EIF3L, IL1RAPL1, FASTK, MEGF9, NXF1,
GPATCH1, PRAMEF10, HCRTR2, POLD3, CCRL2, CRYZ, DIAPH3, ASIC3, SPOUT1, GPATCH2, PRDM14, CLCN6, CAPG, SCAMP5, CYSLTR2, SUPT5H, TTI2, TUBBP5, GAB2, GMEB2, TTK, SGF29, KLHL24, FOXA1, ATF7IP,
HINFP, DIAPH2, SETD4, SCGB1D1, MFN2, SELPLG, RAB3GAP1, ZC3H7B, ZBTB39, PHGDH, ADGRE3, HIC2, FANCG, LY9, FSHR, LUC7L3, EIF3K, IFNA7, OR2B6, THAP3, ZXDB, PRG2, CD28, H1-10, PADI4,
BSDC1, FOSL2, CORO1B, TAAR2, GGA1, BRD2, PGAP3, DOP1A, TPT1, ZFP36L2, GRM6, ZNF574, ASCL3, WHR1, TAS2R1, UVRAG, CD6, TCL1B, CROCCP2, ZNF473, DSCR4, TLE3, MAP3K20, BANK1, SMG8,
FOXK2, KIF2C
